Set: CPC006 MCF7 24H-BRD-K19295594-11.1
Species: Homo sapiens
Database: Enrichr library LINCS L1000 Chem Pert
Set type: genes differentially expressed after treatment with a drug or compound
Resource: https://clue.io/

Up-regulated or higher (112):
ACTG1, ADCY2, ADH5, AKIRIN2-AS1, AKR1A1, ALDH3A1, ALG12, ANP32A, AOX1, APBB2, APEH, APOE, ARID5A, ARID5B, ASRGL1, BCAT2, BIRC3, BTF3P11, C11orf71, C2CD2L, C2CD5, CACNG4, CACNG5, CBLL1, CCDC30,
CCL18, CCL25, CCR9, CD40, CDH3, CDHR1, CEP76, CHRNG, COL10A1, COL8A2, COX16, CPA4, CRY2, CTRB2, CYP2J2, CYP2W1, CYP4F12, DAPK1, DAZAP2, DCAF10, DCAF6, DDX31, DNAH6, DNAH9, DNAJB4,
DNMT3L, DRD2, DTL, DYNC2LI1, EI24, ELP3, ERLIN1, FAM13B, FBXL12, FBXO9, FERRY3, FOXM1, GAPDH, GNAZ, GNL3L, GPR22, GREM2, GRID2, GTSE1, H4C1, HCRT, HEMK1, HNF4G, HSD17B11, INHBE,
JUN, MAIP1, MAPKBP1, MVB12B, NPR1, PNP, POLR1HASP, PPARG, PPP6R1, PRCP, PRKAG2, PTK2B, RRP8, SGF29, SIGLEC8, SLC25A13, SNCA, SORBS3, SPICE1, STK10, STXBP2, SYK, TAF1A, TAF4, TMEM132A,
TRIM13, UBQLN2, USP14, ZNF839, ZNF84, ZNF93, ZNHIT1, ZNRF4, ZP2, ZPBP, ZRSR2, ZSCAN12

Down-regulated or lower (93):
- ACTB (actin beta)
- ADGRA2 (adhesion G protein-coupled receptor A2)
- ADGRE3 (adhesion G protein-coupled receptor E3)
- AMD1 (adenosylmethionine decarboxylase 1)
- AMH (anti-Mullerian hormone)
- ANO10 (anoctamin 10)
- APBB2 (amyloid beta precursor protein binding family B member 2)
- ARL1 (ARF like GTPase 1)
- ATG4B (autophagy related 4B cysteine peptidase)
- ATP5PB (ATP synthase peripheral stalk-membrane subunit b)
- ATP6V1D (ATPase H+ transporting V1 subunit D)
- ATP8B4 (ATPase phospholipid transporting 8B4 (putative))
- BCL6 (BCL6 transcription repressor)
- BHMT2 (betaine--homocysteine S-methyltransferase 2)
- BMAL1 (basic helix-loop-helix ARNT like 1)
- CADM4 (cell adhesion molecule 4)
- CALR (calreticulin)
- CASK (calcium/calmodulin dependent serine protein kinase)
- CASP10 (caspase 10)
- CASQ2 (calsequestrin 2)
- CCL8 (C-C motif chemokine ligand 8)
- CCT5 (chaperonin containing TCP1 subunit 5)
- CDC16 (cell division cycle 16)
- CENPA (centromere protein A)
- CES3 (carboxylesterase 3)
- CIAPIN1 (cytokine induced apoptosis inhibitor 1)
- CLDN11 (claudin 11)
- CLTC (clathrin heavy chain)
- CMA1 (chymase 1)
- CNOT2 (CCR4-NOT transcription complex subunit 2)
- CNOT4 (CCR4-NOT transcription complex subunit 4)
- COL4A6 (collagen type IV alpha 6 chain)
- COL5A1 (collagen type V alpha 1 chain)
- COPB2 (coat protein complex I subunit beta 2)
- COX5B (cytochrome c oxidase subunit 5B)
- CPNE3 (copine 3)
- CTNNA1 (catenin alpha 1)
- CYLD (CYLD lysine 63 deubiquitinase)
- CYP1A1 (cytochrome P450 family 1 subfamily A member 1)
- DBN1 (drebrin 1)
- DCAKD (dephospho-CoA kinase domain containing)
- DDX5 (DEAD-box helicase 5)
- DEGS1 (delta 4-desaturase, sphingolipid 1)
- DKC1 (dyskerin pseudouridine synthase 1)
- DNAJC1 (DnaJ heat shock protein family (Hsp40) member C1)
- DNAJC9 (DnaJ heat shock protein family (Hsp40) member C9)
- DUSP3 (dual specificity phosphatase 3)
- EED (embryonic ectoderm development)
- EGFL6 (EGF like domain multiple 6)
- EIF4EBP1 (eukaryotic translation initiation factor 4E binding protein 1)
- ERAL1 (Era like 12S mitochondrial rRNA chaperone 1)
- FKBP14 (FKBP prolyl isomerase 14)
- FLAD1 (flavin adenine dinucleotide synthetase 1)
- FLJ11292
- FOLH1 (folate hydrolase 1)
- FXYD3 (FXYD domain containing ion transport regulator 3)
- GAS7 (growth arrest specific 7)
- GMIP (GEM interacting protein)
- GML (glycosylphosphatidylinositol anchored molecule like)
- GNAS (GNAS complex locus)
- GNB3 (G protein subunit beta 3)
- GPLD1 (glycosylphosphatidylinositol specific phospholipase D1)
- GPX7 (glutathione peroxidase 7)
- GRK3 (G protein-coupled receptor kinase 3)
- GUCY1A2 (guanylate cyclase 1 soluble subunit alpha 2)
- H2AC4 (H2A clustered histone 4)
- H2AC6 (H2A clustered histone 6)
- HPCA (hippocalcin)
- HTR5A (5-hydroxytryptamine receptor 5A)
- IKBKE (inhibitor of nuclear factor kappa B kinase subunit epsilon)
- ITGB4 (integrin subunit beta 4)
- JMJD6 (jumonji domain containing 6, arginine demethylase and lysine hydroxylase)
- KIFBP (kinesin family binding protein)
- KLHL21 (kelch like family member 21)
- LAMA3 (laminin subunit alpha 3)
- MBTPS1 (membrane bound transcription factor peptidase, site 1)
- PCMT1 (protein-L-isoaspartate (D-aspartate) O-methyltransferase)
- PEX11A (peroxisomal biogenesis factor 11 alpha)
- PHGDH (phosphoglycerate dehydrogenase)
- PKIG (cAMP-dependent protein kinase inhibitor gamma)
- PLEKHJ1 (pleckstrin homology domain containing J1)
- PTPRC (protein tyrosine phosphatase receptor type C)
- RAB31 (RAB31, member RAS oncogene family)
- RNMT (RNA guanine-7 methyltransferase)
- SACK1E (scaffolding CK1 anchoring protein E)
- SLC35F2 (solute carrier family 35 member F2)
- SLC35F6 (solute carrier family 35 member F6)
- STAT5B (signal transducer and activator of transcription 5B)
- TGFBR2 (transforming growth factor beta receptor 2)
- TIMM17B (translocase of inner mitochondrial membrane 17B)
- TRAM2 (translocation associated membrane protein 2)
- WASF3 (WASP family member 3)
- ZDHHC6 (zDHHC palmitoyltransferase 6)
